BRD-K93034159_-666_MCF7_24.0_h_10.0_um
Homo sapiens, Harmonizome dataset LINCS L1000 CMAP Signatures of Differentially Expressed Genes for Small Molecules

Set type: small molecule perturbation
Association: gene-small molecule associations by differential expression of gene following small molecule perturbation
Measurement: gene expression by L1000 assay

Increased expression (83):
HEXA, CCN2, OBSL1, EPS8L2, LRP10, SEL1L3, SFN, THBD, TP53I3, MVP, TNFRSF10B, GDF15, RPS27L, ABCB6, NEBL, INPP1, ZMAT3, GRN, TRIM22, GPX3, AREG, PTPRN2, SESN1, DUSP3, HLA-DQB1,
CTSZ, BAX, ATP1B1, DHRS2, PLXNB2, NEU1, GAA, CDKN1A, PLAU, HBEGF, TBC1D9, DDB2, RFX5, TSC22D3, TTC39A, CXCL14, GPX1, TAX1BP3, FXYD3, PHLDA3, SOWAHC, BTG2, ERBB2, GADD45A, LOXL1,
PLK2, IFI27, PTGER4, PYCARD, LXN, CYP1B1, 1060P11.3, SERPINI1, EPHA2, CDH3, MAN2B1, PDGFA, ALDH1A3, CEMIP2, CD24, CPE, ALOX5, DDIT4, CAPG, CCL5, CYFIP2, FOSL2, WDR45, MIR22HG, FOSL1,
RNF128, FAS, FDXR, DUOX2, AKR1B10, GBP2, ARG2, KRT18

Decreased expression (20):
- ASPM (assembly factor for spindle microtubules)
- AURKA (aurora kinase A)
- CCNA2 (cyclin A2)
- DNM1L (dynamin 1L)
- EIF4B (eukaryotic translation initiation factor 4B)
- EPCAM (epithelial cell adhesion molecule)
- FOLR1 (folate receptor alpha)
- G3BP1 (G3BP stress granule assembly factor 1)
- GABPB1 (GA binding protein transcription factor subunit beta 1)
- HMGB1 (high mobility group box 1)
- KIF14 (kinesin family member 14)
- KIF20A (kinesin family member 20A)
- KPNA2 (karyopherin subunit alpha 2)
- MYB (MYB proto-oncogene, transcription factor)
- PBK (PDZ binding kinase)
- PLCB1 (phospholipase C beta 1)
- RRS1 (regulator of ribosome synthesis 1)
- SMAD1 (SMAD family member 1)
- SYNCRIP (synaptotagmin binding cytoplasmic RNA interacting protein)
- TCF4 (transcription factor 4)
